Organism: Homo sapiens
Source: Enrichr library LINCS L1000 Chem Pert
Set type: genes differentially expressed after treatment with a drug or compound
Resource: https://clue.io/

Up-regulated or higher (71):
- ADGRB1 (adhesion G protein-coupled receptor B1)
- ADRB2 (adrenoceptor beta 2)
- AGK (acylglycerol kinase)
- AKR1C2 (aldo-keto reductase family 1 member C2)
- AOX1 (aldehyde oxidase 1)
- APOBR (apolipoprotein B receptor)
- AR (androgen receptor)
- ATP2B2 (ATPase plasma membrane Ca2+ transporting 2)
- ATP2C1 (ATPase secretory pathway Ca2+ transporting 1)
- ATP6V0A1 (ATPase H+ transporting V0 subunit a1)
- BAHD1 (bromo adjacent homology domain containing 1)
- BIRC2 (baculoviral IAP repeat containing 2)
- C5 (complement C5)
- CADM4 (cell adhesion molecule 4)
- CAPN10 (calpain 10)
- CAPRIN1 (cell cycle associated protein 1)
- CASQ1 (calsequestrin 1)
- CAST (calpastatin)
- CCDC144A (coiled-coil domain containing 144A)
- CCT6A (chaperonin containing TCP1 subunit 6A)
- CD164 (CD164 molecule)
- CFI (complement factor I)
- CLEC4A (C-type lectin domain family 4 member A)
- CLOCK (clock circadian regulator)
- CLTB (clathrin light chain B)
- COL16A1 (collagen type XVI alpha 1 chain)
- CRADD (CARD and death domain containing adaptor protein)
- CYSLTR2 (cysteinyl leukotriene receptor 2)
- DERA (deoxyribose-phosphate aldolase)
- DICER1 (dicer 1, ribonuclease III)
- EDA (ectodysplasin A)
- ESR1 (estrogen receptor 1)
- FBL (fibrillarin rRNA 2'-O-methyltransferase)
- FFAR2 (free fatty acid receptor 2)
- FZD1 (frizzled class receptor 1)
- GABBR2 (gamma-aminobutyric acid type B receptor subunit 2)
- GFAP (glial fibrillary acidic protein)
- GNG5 (G protein subunit gamma 5)
- GTF2H3 (general transcription factor IIH subunit 3)
- HAB1
- HAT1 (histone acetyltransferase 1)
- HESX1 (HESX homeobox 1)
- HSP90B1 (heat shock protein 90 beta family member 1)
- HTR5A (5-hydroxytryptamine receptor 5A)
- IL22RA1 (interleukin 22 receptor subunit alpha 1)
- ITGB5 (integrin subunit beta 5)
- ITGB6 (integrin subunit beta 6)
- LPGAT1 (lysophosphatidylglycerol acyltransferase 1)
- NOTCH1 (notch receptor 1)
- NPY (neuropeptide Y)
- NQO2 (N-ribosyldihydronicotinamide:quinone dehydrogenase 2)
- PKP3 (plakophilin 3)
- PLS1 (plastin 1)
- PLSCR2 (phospholipid scramblase 2)
- PTMA (prothymosin alpha)
- RABL6 (RAB, member RAS oncogene family like 6)
- RRAGA (Ras related GTP binding A)
- SHTN1 (shootin 1)
- SLC29A1 (solute carrier family 29 member 1 (Augustine blood group))
- SMG7-AS1 (SMG7 antisense RNA 1)
- SPPL2B (signal peptide peptidase like 2B)
- SYNRG (synergin gamma)
- TGFBR2 (transforming growth factor beta receptor 2)
- TMEM94 (transmembrane protein 94)
- TNFRSF11B (TNF receptor superfamily member 11b)
- TRIM13 (tripartite motif containing 13)
- VCAM1 (vascular cell adhesion molecule 1)
- WSB1 (WD repeat and SOCS box containing 1)
- XK (X-linked Kx blood group antigen, Kell and VPS13A binding protein)
- ZNF821 (zinc finger protein 821)
- ZXDB (zinc finger X-linked duplicated B)

Down-regulated or lower (53):
ANGPT2 EHD1 ELF5 ATP5F1D IPO13 OR10J1 ATOX1 MYO1F RPP38 IGF1R DAXX HRH3 ADAM28 CDK5R1 GOLGA2 MBOAT7 LOC100505650 SIRAL2 ADGRB3 MRM2 ALOX12 ATRX INPP1 FKBP4 ASS1
BRCA2 DRD1 HMOX1 HNRNPH3 AQP1 CEP83 CCDC85C FGFR2 CHST3 DDX49 XBP1 ABCF1 DUSP1 SESN1 CHRNA5 EED F7 AP1S1 GNPDA1 ASPH ARIH2 BNC2 RAB31 DYNLL1 IPO7
KCNAB1 ADCK2 COG7

Set: CPC006 MDST8 6H-sirolimus-10.0
